Organism: Homo sapiens
Source: Harmonizome dataset LINCS L1000 CMAP CRISPR Knockout Consensus Signatures
Set type: gene perturbation
Association: gene-gene associations by differential expression of gene A following perturbation of gene B
Measurement: gene expression by L1000 assay

Increased expression (250):
GNAS, AMDHD2, PEG10, DEGS1, ARHGAP29, NVL, PLAAT3, KLK5, TFPI2, CXCL14, NID2, PLK2, GUCY1A1, CALD1, LAMP5, GOLGA8A, SC5D, PLAAT4, CFB, PDGFC, KLK7, SCG5, LDOC1, NXN, PPP3CA,
MXRA5, HTRA1, RPS27L, NPY, CTBP2, DPP4, DEFB1, WT1, TNS3, IPO13, GUCY1B1, ABAT, STK10, TBC1D9, CLGN, DNAJA3, TMT1A, GPX3, CFI, ASPN, PPP1R1A, PKD1P1, LYPD1, BCAT2, EXOSC4,
REC8, SERPINA5, GULP1, CAPN1, MXRA8, PILRB, RHOD, LRRC15, VCAM1, COL6A2, CTSV, ANXA4, PDGFRA, TSPAN13, TMPRSS4, FASN, CDH11, CP, CTSA, IL1R1, GADD45A, PRRC2A, LAMA5, PLXNC1, CHN2,
LCN2, REG1A, XIC, SGCE, NEAT1, IFIT1, CTSD, NOTCH1, SPON2, MAMLD1, CHST15, DDAH1, COL9A3, EPCAM, MGAT4B, SLC25A14, SNAI2, ANGPTL2, SMC1A, FRZB, WASF1, IGFBP5, VTCN1, ZDHHC6, EML3,
C2, SCGB2A1, NPIPA1, HOXC6, TCEAL9, CLDN3, GAS1, SKIC2, PCLAF, ANPEP, ALDH4A1, ADGRF5, NHS, TNK2, PTK2B, SPRY1, PLXNB2, ISYNA1, PIEZO1, VEGFB, ASRGL1, COMP, MEIS1, PFKL, COL10A1,
LYN, TRIB2, KRT8, WDR26, LGR4, MDK, TM7SF2, PCYT2, H1-2, FXYD2, SLC75A1, ASAP2, EFNB2, CHKA, LAMB1, THY1, GSTM3, P4HTM, ELK3, IGLL1, GLOD4, CHGA, ENPP1, GOLGA8H, SMARCA2,
TYMS, PNN, SLBP, PDGFRL, QPRT, KLK8, PFKM, JMJD6, SLC3A1, MYH10, MUC16, CAPN15, LY6E, ATP6V1B1, KLK10, CLDN4, LSS, GRK2, NCDN, CPSF1, SH3GLB2, RGL1, NELL1, DGKZ, ADD3,
G0S2, ATG2A, INTS1, FRMD4B, SPRY4, MBL2, ALB, TDO2, BBX, ACAT2, AGAP1, MEIS2, IFT25, NUP210, PRDX3, TM9SF3, BST2, N4BP2L2, CRIP2, NINJ2, LXN, FLRT2, IFI27, COL16A1, SBF1,
CDR2L, NT5E, CCNL2, C5orf15, PGF, AEBP1, CXCL9, MSLN, SCGB1D2, LDB1, DNMT1, ARMCX1, SLC35E2B, AKR7A3, SERPINB8, UCP2, PDPK1, NPY1R, PBLD, TIAL1, ADGRG6, PCK1, MGLL, TNFRSF25, NDUFAF3,
DNAJC12, CHST12, ASS1, SCAMP4, REEP1, LTBP2, KLK6, ARID4A, THBS1, TM4SF4, RGS5, FADS1, BAHCC1, ESR1, SGSM2, RAMP1, HMGN3, LIMD2, TRMT112, ZSCAN18, CLCN7, PHF1, HOXC4, E4F1, RFX5

Decreased expression (249):
IKBKE, GAPDH, CEACAM5, USP7, MMP12, LGALS13, TFF3, MYBPC1, HBB, CEACAM6, KDM5D, CSTA, RPS4Y1, HPGD, LCK, KRT13, EIF1AY, MAGEA3, TUBB2A, SLC22A4, LY6D, NEBL, AKR1B10, HMGCS2, SPRR3,
GABRP, ANO10, AQP3, CARMIL1, NRIP3, GPX2, FXYD3, S100P, TNNC1, SCGB1A1, ALOX5AP, SRD5A1, FABP7, PIP, GPM6B, TMEM158, FAR2, CFD, TP63, DDX3Y, CD59, CPA3, ACTC1, GALNT12, EGR2,
SPRR1B, IL32, SLC26A3, SPINK5, FERMT1, ACTA1, SLC6A8, RGCC, CLCA4, IFITM1, GUCY2C, CHI3L2, HOPX, CTSS, TTN, KRT20, TCIM, DLK1, LMOD1, KRT1, ACTG2, PADI2, CEACAM7, PTPRZ1, RAB11FIP1,
NTRK2, NIBAN1, RRAS2, FGF2, CD52, ANXA2, PSAP, CH25H, SLC16A1, FABP4, SYNGR3, MAGEA12, C8orf33, AQP4, CD1B, MOCOS, GLUL, AQP1, SIRT3, COL1A2, DNMT3A, SERPINB3, SNX11, UQCRC2, SERPINB9,
FZD5, MB, PLIN3, CYP4B1, VWF, SLC2A3, LAMP3, ANXA2P2, ISG20, PRAME, S100A10, CYP2B6, PLCB4, S100A7, NTS, NCF2, S100A9, CSRP3, STAC, LTF, IRF6, TREM1, DHRS3, PI3, BDNF,
ANOS1, AK4, KAT7, DIXDC1, ACKR1, REL, FXYD5, SLN, ABCG2, GNA13, PDE4B, RNF125, HEPH, SYT1, KCNN4, MAL, EDNRB, SLC15A2, PLEK2, AGR2, ABHD17B, TSPAN31, CD3E, COPA, ITK,
HCLS1, ADORA2B, PGD, ELF5, CLDN8, ID1, PHB2, APOBEC3A, RGS13, HSPA8, FZD10, CD2, WFDC1, KRT6A, KCNMB1, CNN1, NOD2, ATP10B, CD8A, HSPB8, PTBP3, RCBTB2, AHCYL2, TPM2, MYH11,
CD3D, TEAD4, SERPINB4, CD247, EIF3K, RTCB, RSL1D1, MED6, IL33R, PKP1, HLA-DQA1, PTHLH, LRRC59, CCL14, RIOK3, FOXO1, GSTA4, TAGLN2, SET, SNRPB, AGTPBP1, CD1D, ETHE1, STEAP3, TM6SF1,
ALDH1A2, ACP6, TRMT2B, MYL2, KRT5, PIP5K1B, WIF1, SULT1B1, S100A8, PCSK5, MS4A1, TPI1, IL1RN, TRIM38, PLP2, TBX3, LPAR6, GM2A, CHGB, CD8B, LY86, BCL2L14, ACTA2, SPRING1, SYNM,
TAGLN, CPQ, RHOA, TRH, PLP1, OXTR, SERPINB5, GIMAP4, NMT2, CD1E, GCLC, NDP, PRSS16, CHEK2, ATP8A1, EGLN3, IER2, TLR4, STATH, JARID2, ABHD5, SSX1, ASCL1, ATG5

Gene list: SOCS1
suppressor of cytokine signaling 1. This gene encodes a member of the STAT-induced STAT inhibitor (SSI), also known as suppressor of cytokine signaling (SOCS), family. SSI family members are cytokine-inducible negative regulators of cytokine signaling. The expression of this gene can be induced by a subset of cytokines, including IL2, IL3 erythropoietin (EPO), CSF2/GM-CSF, and interferon (IFN)-gamma. The protein encoded by this gene functions downstream of cytokine receptors, and takes part in a negative feedback loop to attenuate cytokine signaling. Knockout studies in mice suggested the role of this gene as a modulator of IFN-gamma action, which is required for normal postnatal growth and survival. [provided by RefSeq, Jul 2008] (NCBI Entrez Gene Database, 8651)
Link: https://ncbi.nlm.nih.gov/gene/8651
